# GSE184892 4 V 1 TREHALOSE HUMAN

Organism: Homo sapiens
Source: Enrichr library RummaGEO DrugPerturbations 2025
Set type: genes differentially expressed after treatment with a drug or compound
Resource: https://rummageo.com/

Up-regulated or higher (1188):
AAGAB, AAMP, ABCA3, ABHD17C, ABRAXAS2, ACKR4, ACLY, ACP6, ACSL4, ACSS2, ADAM17, ADAMTS5, ADAR, ADAT1, ADGRA3, ADGRG6, ADI1, ADORA2A, ADPRH, AFF1, AFTPH, AGFG2, AGPAT5, AHI1, AHSA1,
AIFM2, AIMP1, AJUBA, AK6, AKNAD1, AKR1C1, AKR1C2, AKR1C3, AKTIP, ALAS1, ALCAM, ALDH3A2, ALG1, ALG10B, ALG5, ALG8, ALG9, ALPK2, AMOT, AMPD1, AMPH, ANGPT2, ANK1, ANKRD1, ANKRD17,
ANKRD34A, ANXA3, AOPEP, AP1AR, AP1G2, AP5M1, APBB2, API5, APOL2, APOOL, APP, ARFIP2, ARG2, ARHGAP18, ARHGAP31, ARHGAP5, ARMC9, ARRB1, ARV1, ASAH1, ASAH2B, ASB6, ASCC1, ASF1A, ATG2A,
ATG4A, ATP11C, ATP13A2, ATP1A4, ATP1B1, ATP1B3, ATP6V0A1, ATP6V0B, ATP6V0C, ATP6V0D1, ATP6V0E2, ATP6V1A, ATP6V1C1, ATP6V1E1, ATP6V1H, ATXN7L2, AVPI1, B3GALT4, B3GLCT, B4GALT5, BAG2, BATF2, BAZ2A, BBS2, BBX,
BCAR3, BCL2L1, BCL2L13, BCL2L14, BCL6, BCLAF1, BDNF, BET1, BHLHE41, BLCAP, BLOC1S3, BMAL1, BMP2K, BMP4, BORCS6, BRD2, BRIX1, BRME1, BROX, BTBD10, BTLA, BTN2A1, BTN3A1, C15orf40, C1orf21,
C1orf216, C2CD3, C3AR1, C3orf38, CAB39L, CABLES1, CABYR, CAP1, CARMIL1, CASP12, CASP2, CAVIN2, CBLL1, CBX4, CC2D1B, CCAR1, CCBE1, CCDC136, CCDC25, CCDC6, CCDC69, CCDC82, CCDC93, CCL2, CCL26,
CCN3, CCN4, CCNG1, CCNH, CCNO, CCT8, CD163L1, CD2BP2, CD46, CDA, CDC26, CDC42EP4, CDK11B, CDK12, CDK15, CDK17, CDK9, CDS2, CEBPZ, CELSR2, CEMIP, CEMIP2, CEP350, CEPT1, CGNL1,
CHEK2, CHIC1, CHMP7, CHN1, CHORDC1, CHPT1, CIAO3, CIPC, CISD1, CLCN3, CLCN6, CLCN7, CLDN11, CLIC4, CLN3, CLPB, CLSTN3, CMTR1, CMTR2, CNNM1, CNOT1, CNOT8, COA7, COASY, COBLL1,
COLEC12, COMMD9, COPS2, COPS4, COQ10A, COQ8A, COX20, CPA4, CPLANE2, CPNE8, CPSF6, CRCP, CREB3L4, CRIM1, CRY1, CRYAB, CRYZ, CSDC2, CSGALNACT1, CSRP1, CSTF1, CTC1, CTCF, CTNS, CUL3,
CUL9, CWF19L2, CXCL12, CXXC1, CYB561A3, CYB5A, CYB5B, CYB5R4, CYFIP2, CYP2S1, CYP39A1, CYP51A1, CYRIB, CYSTM1, DAG1, DCAF17, DCLRE1A, DCPH1, DCUN1D1, DDAH1, DDB2, DDIT4L, DDRGK1, DDX23, DDX3Y,
DEPDC7, DHCR24, DHCR7, DHRS3, DHRS7, DHX32, DHX8, DIDO1, DNAJA1, DNAJA3, DNAJB6, DNAJC13, DNAJC6, DNMBP, DNTTIP2, DOCK10, DOCK11, DOCK4, DPYSL3, DRAM1, DRGX, DSE, DSTN, DUSP3, DYNC1LI1,
DZIP3, ECT2, EDNRB, EFCAB14, EFL1, EGFL7, EGLN1, EIF1B, EIF2B2, EIF2S1, ELL2, ELOF1, ELOVL6, EMC3, EME2, ENOSF1, ENPP4, ENTPD2, ENTPD4, ENTREP3, EPB41L4B, EPHA2, EPHX1, EPHX4, ERCC3,
ERCC4, ERCC6, EREG, ERG28, ETS1, EVA1A, EXOC8, F2RL1, F3, FAABTP, FADS2, FAHD2A, FAM133B, FAM167B, FAM177B, FAM180A, FAM241A, FAM24B, FAM43B, FANCF, FASN, FASTKD2, FASTKD3, FBF1, FBXO2,
FBXO27, FBXO7, FCF1, FDFT1, FGF13, FKBP4, FLG, FLT1, FLVCR1, FMN2, FMNL3, FOCAD, FOXF1, FRY, FST, FTSJ3, FUT8, G3BP1, G3BP2, GALM, GAS7, GBA1, GBP2, GBP4, GCNA,
GDNF, GFM2, GFRA1, GGH, GHITM, GLIPR1, GLP2R, GLRB, GLS2, GLUL, GMCL1, GMPR2, GNAI1, GNE, GNPDA1, GNPTAB, GOLPH3L, GOT2, GPBP1, GPER1, GPR85, GPS2, GRAMD2B, GSK3B, GSPT1,
GSTCD, GTF2B, GTF2E1, GTF2H1, GTPBP8, H1-0, H1-2, H2BC11, H2BC12, H2BC5, H3C7, H4C15, HACD3, HBA1, HBS1L, HDDC3, HEG1, HERC5, HES6, HEXIM1, HID1, HIF1A, HIF1AN, HMGCR, HMGXB3,
HNRNPH3, HNRNPLL, HOXA9, HPCAL1, HPS3, HPS4, HPS6, HSD17B11, HSF2, HSPA2, HSPA4, HSPB2, HSPB8, HSPH1, HTATIP2, ICAM1, IDE, IDH1, IDH3B, IDI1, IER3, IFIT1, IFIT2, IFIT3, IFT70A,
IGF2R, IL12A, ILRUN, IMP4, INA, INO80B, INPP4B, INPP5F, INSM2, INTS2, INTS7, IP6K2, IPO13, IQCN, IRS1, ISG15, ISYNA1, ITGA4, ITGA8, ITPR2, IVNS1ABP, JADE2, JAM2, JUP, KANSL3,
KAT7, KBTBD6, KCNE4, KCTD2, KCTD7, KDELR2, KDM1B, KDM2A, KDM3B, KEAP1, KHDC1, KHDC4, KIAA0930, KIF13A, KIF20B, KIF3A, KITLG, KL, KLHL21, KLHL24, KPNA3, KRIT1, KRT17, KRT18, LAYN,
LCMT2, LDAF1, LDHD, LGALS8, LGR4, LIMA1, LITAF, LMBR1, LOXL2, LPIN1, LRCH4, LRRC37B, LRRC61, LRRN3, LSG1, LTA4H, LTAP1, LTB4R, LUC7L, LUC7L3, LURAP1L, LUZP1, LY6G5C, LY96, LYN,
M6PR, MACIR, MADD, MALT1, MAN2A1, MAP3K11, MAPK7, MAPRE2, MAPRE3, MAST4, MAT2A, MAT2B, MBD4, MCOLN1, MEA1, MECOM, MED11, MED12L, MED14, MED18, MED23, METTL13, MFF, MGME1, MICA,
MICALL1, MID2, MIF4GD, MINDY1, MIURF, MKLN1, MLF2, MLKL, MLLT3, MMADHC, MMP1, MMP12, MMP3, MMP8, MOCS2, MOSPD1, MPP2, MPP7, MPV17L2, MPZL1, MRGPRF, MRM2, MRPL34, MRPL44, MRPL45,
MRPS24, MRPS31, MRPS6, MRTFA, MSL3, MSMO1, MT1E, MT1X, MT2A, MTARC1, MTERF1, MTERF4, MTG2, MTHFR, MTMR10, MTMR14, MTR, MTRF1L, MTRFR, MTUS1, MTUS2, MUSK, MVK, MX1, MXI1,
MYPN, NAA35, NAA40, NABP1, NABP2, NADK2, NAPG, NAT8, NBEA, NBPF3, NCF2, NCKAP1, NCOA2, NCOA3, NCOA4, NCOA5, NCOA7, NCOR1, NDC1, NDRG3, NDUFS3, NEDD4, NEDD4L, NEFL, NEFM,
NEXN, NGRN, NHERF1, NHLRC1, NIF3L1, NIPAL3, NKAPL, NKIRAS1, NOAZFP, NPAS2, NPC1, NPEPPS, NPIPB2, NPR2, NPRL2, NQO1, NR1H2, NR1I2, NR3C1, NRG1, NRP2, NSDHL, NSUN4, NT5DC1, NTN4,
NUDT5, NUDT9, NUP93, NYAP1, OASL, OGFRL1, OGT, OPHN1, OPTN, ORAI3, ORC4, OSBPL11, OSBPL3, OSER1, OSTM1, OTUD6B, OXTR, PADI1, PAF1, PAIP1, PALB2, PANK2, PAQR3, PAQR5, PAQR8,
PATZ1, PAXBP1, PCDH9, PCDHB16, PCDHGA12, PCLO, PCNA, PCYOX1, PDCD10, PDCL3, PDE4DIP, PDHB, PDLIM5, PDP2, PDRG1, PEG10, PENK, PERP, PFKFB2, PFKFB3, PFKP, PGAP4, PGM2L1, PGRMC1, PHF1,
PHF6, PHGDH, PHKA1, PHLDB2, PICK1, PIGG, PIGO, PIK3R3, PINK1, PIP4K2C, PIP5K1A, PKD1L2, PKIG, PLA2G4A, PLA2G4C, PLAAT3, PLAT, PLCB1, PLCD4, PLEKHA2, PLEKHA5, PLEKHB2, PLEKHM1, PLIN4, PLK2,
PLOD2, PLPBP, PLPP1, PLS1, PLSCR4, PMAIP1, PNMA8A, PNPLA6, PNRC2, POGLUT1, POLG2, POLGARF, POLI, POLR2M, POLR3G, PPHLN1, PPIA, PPID, PPIE, PPM1D, PPME1, PPP1R10, PPP1R11, PPP1R3C, PPP2R2A,
PPP4R3A, PPP6R1, PPT1, PPT2, PRDX1, PRKAG2, PRKD2, PROC, PROX1, PRP4K, PRPF40A, PRPSAP2, PRR5L, PRRG1, PRSS35, PRUNE1, PRXL2A, PSG5, PSMD11, PSMD6, PTBP3, PTGER3, PTGES, PTGR1, PTMA,
PTMS, PTTG1IP, PTX3, PVR, PYGO2, QSOX2, QTRT2, R3HCC1L, RAB27B, RAB29, RAB32, RAB3B, RAB5IF, RAB9A, RAD50, RALA, RALGPS2, RANBP2, RANBP3L, RANBP6, RAPGEF6, RAPH1, RARS1, RASL11A, RASSF3,
RBM15, RBM19, RBM23, RBM6, RCAN1, RDH11, RELL2, REPIN1, RERE, RFK, RFPL4B, RFX5, RGS9BP, RHBDF1, RHOBTB3, RHOG, RHOJ, RIGI, RILPL2, RIMBP3, RIMKLA, RIPOR2, RMC1, RNASE3, RNASE7,
RNASEH2C, RNASEK, RND3, RNF13, RNF139, RNF145, RNF150, RNF167, RNF207, RNF24, RNF6, RNPC3, RPAP1, RPP25, RPP25L, RPP30, RPRD2, RPS6KA1, RPS6KL1, RRAD, RRAGC, RSPO3, RTCB, RUNDC1, RUNX3,
S100A2, S100A4, S1PR1, S1PR3, SAFB2, SAMD12, SAMD4A, SAMD9, SAMHD1, SART3, SASH1, SC5D, SCAMP3, SCAND3, SCD, SCLY, SDCBP, SDR42E1, SEC11C, SEC14L1, SEC14L2, SEC23B, SEC61A2, SECISBP2, SEH1L,
SEL1L3, SELPLG, SEMA4D, SEPHS1, SEPHS2, SERPINI1, SETD1A, SEZ6, SH2B3, SH2D3C, SH2D5, SHMT1, SHQ1, SKAP2, SLC12A2, SLC12A8, SLC16A13, SLC16A4, SLC19A1, SLC20A1, SLC25A35, SLC25A38, SLC25A4, SLC29A2, SLC2A1,
SLC2A6, SLC35A5, SLC35E2B, SLC35F2, SLC35G2, SLC38A1, SLC38A2, SLC39A14, SLC39A6, SLC39A8, SLC3A2, SLC41A1, SLC44A1, SLC49A4, SLC4A11, SLC4A1AP, SLC4A2, SLC50A1, SLC6A15, SLC6A9, SLC7A11, SLC9B2, SLCO4A1, SLIT2, SLTM,
SLX4IP, SMAD2, SMARCAD1, SMCR8, SMG5, SMG7, SMIM10L2B, SMIM30, SMUG1, SNTB2, SNX16, SNX25, SNX29, SOAT2, SOBP, SOCS2, SOCS4, SPACDR, SPAG1, SPECC1L, SPG21, SPHK2, SPPL3, SPRING1, SPTAN1,
SQLE, SREK1, SRRM5, SRSF11, ST14, ST6GALNAC4, ST6GALNAC5, ST6GALNAC6, STARD4, STARD7, STIM2, STING1, STK17A, STK26, STK4, STOM, STRADB, STRIP2, STS, STX3, SUCLA2, SUPT4H1, SYNJ1, SYNPO, SYNRG,
SYT1, SYT12, SYTL4, TAC4, TACR1, TACSTD2, TAF8, TAOK2, TAOK3, TARDBP, TARS2, TBC1D16, TBC1D2, TBC1D4, TBCC, TBL1X, TBPL1, TCEAL1, TCERG1, TEC, TET1, TFB1M, TFIP11, TFPI2, TGFB2,
TGFBR3, THAP6, THAP7, THEMIS, THUMPD3, THYN1, TIFA, TKT, TLE4, TLK1, TLR6, TM2D3, TM7SF3, TM9SF2, TMEFF2, TMEM102, TMEM115, TMEM126B, TMEM171, TMEM184B, TMEM184C, TMEM245, TMEM26, TMEM33, TMEM38B,
TMEM65, TMEM70, TMEM97, TMSB4Y, TMT1A, TMX1, TMX4, TNFRSF10A, TNFRSF10B, TNFRSF14, TNFSF9, TNNC1, TNRC6B, TNS3, TOMM40L, TOP3B, TOR1AIP1, TOX4, TPBG, TPD52, TPD52L1, TPRG1L, TRA2A, TRAPPC2L, TRIM13,
TRIM21, TRIM27, TRIM33, TRIM39, TRIM41, TRIP12, TRMT1L, TRMT2B, TRMT6, TRPC4, TSC22D4, TSEN54, TSLIG2, TTC1, TTC13, TTC14, TTC4, TTI2, TWNK, TXN2, TYSND1, UBA5, UBASH3B, UBE2D1, UBQLN1,
UBR1, UCMA, UCP2, UFD1, UGCG, UGDH, UIMC1, ULK3, UNC119B, UPF1, UPF2, UPP1, USF1, USP24, USP28, USP32, USP51, USP53, UTP25, UVSSA, VARS2, VDAC2, VGLL3, VPS13A, VPS18,
VPS33A, VPS41, VSIG10, VSIG2, VSIR, VTI1A, WAPL, WARS1, WASHC2A, WASHC2C, WASHC4, WBP2, WDCP, WDR24, WDR81, WDR83, WDSUB1, WHAMM, WRAP53, XPO1, YTHDF3, ZBED3, ZBED8, ZBED8L, ZBTB18,
ZBTB38, ZBTB5, ZBTB6, ZC3H10, ZCCHC12, ZCCHC17, ZDHHC14, ZDHHC7, ZFAND6, ZFC3H1, ZFHX2, ZFP28, ZFP37, ZFP62, ZFP69B, ZFPM1, ZFR, ZFYVE26, ZKSCAN5, ZKSCAN8, ZMAT2, ZMPSTE24, ZMYND8, ZNF141, ZNF174,
ZNF189, ZNF224, ZNF226, ZNF227, ZNF229, ZNF232, ZNF253, ZNF283, ZNF30, ZNF300, ZNF302, ZNF311, ZNF317, ZNF320, ZNF326, ZNF33A, ZNF33B, ZNF384, ZNF43, ZNF436, ZNF439, ZNF440, ZNF449, ZNF45, ZNF454,
ZNF480, ZNF512, ZNF549, ZNF558, ZNF561, ZNF577, ZNF584, ZNF585A, ZNF585B, ZNF589, ZNF607, ZNF616, ZNF622, ZNF641, ZNF646, ZNF654, ZNF658, ZNF668, ZNF681, ZNF689, ZNF691, ZNF75D, ZNF768, ZNF770, ZNF776,
ZNF780B, ZNF79, ZNF816, ZNF879, ZNF883, ZNHIT2, ZNHIT3, ZRANB1, ZSCAN12, ZSCAN16, ZSCAN20, ZSCAN29, ZSWIM8

Down-regulated or lower (1204):
ABCA2 ABCC3 ABL1 ABLIM1 ABLIM3 ABR ACAD10 ACADVL ACE ACO2 ACTG1 ACTN1 ACTN4 ACTR2 ACVRL1 ADAM12 ADAM19 ADAMTS14 ADAMTS2 ADAMTS4 ADAMTSL1 ADAMTSL4 ADCY6 ADCY8 ADD1
ADGRA2 ADGRB2 ADGRL2 ADM AEBP1 AFF3 AGO2 AGRN AHNAK2 AHR AKAP13 AKR7A2 AKT1 ALDH18A1 ALDH1L2 ALDH2 ALDH3B1 ALDH7A1 AMFR AMOTL1 ANGPTL2 ANKH ANKRD11 ANKRD44 ANLN
ANO6 ANTXR2 ANXA4 ANXA6 AP1S1 AP2A1 AP2A2 AP2M1 AP3D1 APCDD1 APCDD1L APPL2 ARB2A ARF1 ARF5 ARFGAP1 ARHGAP1 ARHGAP19 ARHGAP22 ARHGAP23 ARHGAP24 ARHGAP9 ARHGDIA ARHGEF10 ARHGEF10L
ARHGEF40 ARL4C ARL4D ARLN ARMH4 ARPC1B ARPIN-AP3S2 ARRDC3 ASCC2 ASMTL ASPH ASPM ASS1 ATF3 ATP10A ATP2A2 ATP2B4 ATP8B2 ATP9A ATXN1 ATXN10 ATXN7L3B AXL B2M B3GAT3
B4GALT1 BAALC BACE1 BACE2 BAG3 BASP1 BAZ1B BBS1 BDKRB2 BGN BIRC5 BLVRB BMP1 BMP2 BMPER BMPR2 BOD1 BOP1 BPGM BRAT1 BRD1 BRD3 BRIP1 BSG C11orf68
C11orf96 C12orf75 C1orf122 C1QTNF5 C1R C1S CA12 CACHD1 CALD1 CALM1 CALM2 CALM3 CAMK2N1 CAMKK2 CAPN1 CAPNS1 CAPZB CARNMT1 CCDC102A CCDC71L CCDC8 CCDC85B CCDC9 CCNI CD109
CD151 CD248 CD276 CD59 CD63 CD68 CD81 CD99 CD99L2 CDC37 CDC42BPB CDC42EP1 CDCA4 CDH11 CDK2 CDK6 CDR2L CENPB CENPF CEP170B CERCAM CERK CFH CH25H CHCHD2
CHLSN CHPF CHPF2 CHSY1 CIC CIRBP CKAP2L CKAP4 CKAP5 CLIP2 CLIP3 CLIP4 CLMP CLU CMKLR2 CMPK1 CMTM3 CNGA3 CNRIP1 COL13A1 COL14A1 COL15A1 COL16A1 COL1A1 COL1A2
COL21A1 COL24A1 COL4A2 COL6A1 COL6A2 COL6A3 COL6A6 COL7A1 COL8A1 COL8A2 COLEC11 COLEC12 COMP COPA COPG1 COPS8 COPZ1 COPZ2 CORIN COX7A2 CPEB2 CPNE1 CPQ CPXM2 CPZ
CRAT CREB3L1 CREB3L2 CREB5 CRELD1 CRELD2 CRIP2 CRISPLD2 CROCC CRYBG1 CSMD2 CSNK1A1 CSPG4 CSRNP1 CSRP2 CST3 CTDSP1 CTDSP2 CTDSPL CTHRC1 CTNNBIP1 CTSB CTSD CTSF CTSL
CTSO CTSZ CTTN CUEDC1 CUX1 CXCL3 CYB5R3 CYBRD1 CYGB CYTH2 CYTH3 DACT1 DACT3 DAPK3 DBN1 DBNL DCBLD1 DCBLD2 DCHS1 DCN DCTD DCTN1 DDAH2 DDOST DDX39B
DDX41 DEAF1 DECR1 DGCR8 DGKA DGKQ DHDDS DIAPH2 DIP2C DIRAS1 DKK3 DLG5 DLGAP3 DMPK DNM1 DNPEP DNPH1 DOCK1 DOCK2 DOCK5 DOT1L DPP4 DPP7 DRAP1 DUSP10
DUSP15 DUSP5 DUSP6 DUSP7 DUT DVL1 DVL3 DYNC1I2 E2F7 ECE1 ECHS1 ECM1 EDEM1 EDF1 EEF1G EEF2K EEIG1 EFEMP2 EFHD2 EFS EGR3 EGR4 EHD1 EHD2 EID1
EIF1 EIF1AX EIF3A EIF3C EIF3D EIF3K EIF4A1 EIF4B EIF4G1 EIF4G2 EIF4H ELFN1 ELFN2 ELOVL5 EMC10 EMID1 EML1 EMP1 ENAH ENPP2 EPB41L1 EPS8 ERCC1 ERGIC1 ERRFI1
ETF1 ETFB ETV1 EVI5L EXTL3 FAH FAM20C FAM3C FARP1 FARP2 FBLN1 FBLN2 FBLN5 FBXO17 FCGRT FDXR FGD1 FGF7 FGFR1 FGFRL1 FJX1 FKBP10 FKBP1A FKBP9 FLII
FLNC FLOT1 FLYWCH2 FMNL3 FN1 FOSL1 FOXF2 FOXQ1 FSCN1 FSTL1 FSTL3 FYCO1 FZD1 FZD8 GAA GABARAP GABRE GALNT1 GALNT10 GALNT2 GAMT GAS2L1 GAS6 GATAD2A GDI1
GDNF GDPD5 GFUS GINM1 GIT1 GJA1 GLG1 GLIPR2 GLIS2 GLMN GLT8D1 GLT8D2 GMNN GNAI2 GNAS GNB1 GNB4 GNG12 GOLGA3 GOLM2 GOPC GPAT4 GPNMB GPR153 GPR68
GPRIN1 GPSM1 GREM2 GRID1 GRN GSE1 GSN GSTM2 GSTP1 GUK1 H2AZ2 H3-3B H6PD HADHA HAGHL HAS2 HAUS7 HDAC1 HDAC7 HDAC9 HDGFL2 HDLBP HECW1 HEPH HEXA
HGS HGSNAT HHIPL1 HIP1 HLA-A HLA-B HLA-C HLA-E HMCN1 HMGA1 HMGA2 HMGB2 HMGB3 HMGN2 HMMR HNRNPA1 HNRNPAB HNRNPK HNRNPL HPS1 HRAS HRNR HS3ST2 HSP90B1 HSPA5
HSPB1 HSPB6 HSPB7 HSPG2 HTRA1 HTRA3 HYAL2 IARS1 ID2 ID4 IDH2 IDH3G IDS IFNGR2 IGF2BP2 IGFBP3 IGFBP4 IGFBP7 IL11 IL11RA IL17RA IL17RC IL1R1 IL7R INAFM1
INF2 INHBA INSYN1 INTS1 IQGAP3 IQSEC1 IRAK1 IRF1 IRF2BP2 ISLR ITGA11 ITGA5 ITGB1 ITGB5 ITPA ITPR3 ITPRIPL2 JAM3 JCAD JDP2 JMJD8 JPT1 KANK2 KBTBD11 KCNC4
KCNH8 KCNJ6 KCNMA1 KCTD10 KCTD15 KDELR2 KDELR3 KDM6B KHDRBS1 KHSRP KIAA1549L KIF18B KIF1C KIF26B KIF7 KIRREL1 KLC1 KLF13 KLF16 KLF4 KLF6 KPNB1 KREMEN1 KSR1 LAMA2
LAMB1 LAMC1 LAMP1 LAMP2 LARS1 LATS2 LDLR LGALS3 LIF LIMK1 LLGL1 LMAN1 LMF2 LMNB2 LOC102724428 LOX LOXL1 LOXL3 LPP LRATD1 LRP10 LRP11 LRP3 LRP5 LRPAP1
LRRC15 LRRC3 LRRC32 LRRC59 LRRC8A LSM14A LTBP1 LTBP3 LY6E LYNX1 LZTS1 LZTS2 MACROH2A1 MAFB MAFG MAGED1 MAGED2 MAGT1 MAML2 MAN2B1 MAN2B2 MANF MAP1B MAP1S MAP3K20
MAP3K3 MAP3K6 MAP4 MAP4K4 MAP7D1 MAPK12 MAPK6 MAPKAPK3 MCL1 MCM7 MCRIP1 MDGA1 MED15 MEF2A MEF2C MEGF6 MEGF8 MEIS3 METRN METTL9 MFAP2 MFGE8 MFSD12 MGAT4B MICOS10-NBL1
MID1IP1 MIDN MKI67 MMP14 MMP2 MORC4 MORF4L2 MOXD1 MPRIP MPV17 MRC2 MROH1 MROH6 MSRB3 MTA1 MTCL2 MTDH MVB12B MVP MXD4 MXRA7 MYADM MYBBP1A MYCBP2 MYH10
MYLK MYO10 MYO1B MYO1D MYO1E MYO5A MYO9B NAALADL2 NACA NAV1 NAV2 NCAPG NCK2 NCOA3 NCOR2 NCS1 NDEL1 NDFIP1 NDN NDST1 NDUFV1 NEK6 NES NFASC NFATC4
NFIL3 NFIX NFKBIA NFKBIZ NHSL2 NID1 NLGN2 NME2 NME4 NONO NOP53 NOTCH3 NPTX1 NPTXR NR1D1 NREP NRN1 NSD2 NSMCE1 NSMF NT5DC2 NT5E NTM NTNG2 NTRK2
NTSR1 NUCB1 NUCKS1 NUDCD3 NUMA1 NUMBL NUTF2 NYNRIN OAF OGA OLFML2B OPLAH OS9 OSBPL5 OSR2 OXCT1 P3H3 P4HA2 P4HB PABPC4 PACS1 PACS2 PAFAH1B1 PAMR1 PARVA
PBX1 PBX2 PBX3 PCDHGA5 PCDHGC3 PCOLCE PDE4A PDGFRB PDIA3 PDIA4 PDLIM4 PDXK PDZRN3 PER1 PER2 PFKL PFN2 PHB2 PHLDB1 PIEZO1 PIK3R1 PIK3R2 PIP4K2A PITPNA PITPNC1
PKD1 PKMYT1 PKN1 PLA2G15 PLAUR PLCB3 PLCD3 PLD3 PLEKHA4 PLIN3 PLK3 PLOD1 PLOD3 PLXNA1 PLXNA3 PLXNA4 PLXNB2 PLXNC1 PLXND1 PMEPA1 PMM1 PNPO PODN PODNL1 POFUT2
POLD2 POLE4 POLR2E POSTN PPDPF PPFIBP1 PPIB PPM1F PPP1R14B PPP1R15A PPP1R15B PPP1R18 PPP2R1A PPP2R3A PPP2R5C PPP3CA PREX1 PRICKLE2 PRKCA PRKCSH PRKDC PRNP PRPF38B PRR11 PRSS23
PRX PSMD8 PSME4 PTBP1 PTEN PTGFRN PTK7 PTPMT1 PTPRA PTPRF PTPRN PTPRS PTPRU PXDN PXK PXMP2 PYCR1 PYGL QARS1 QKI QPRT R3HDM4 RAB11FIP3 RAB13 RAB22A
RAB2A RAB31 RAB43 RABAC1 RABEPK RACK1 RAI1 RALY RAP1B RARG RASA3 RASA4 RBFOX2 RBM3 RBMS1 RCC2 RCN3 RDX REEP2 REEP3 RER1 REXO2 RFLNB RFTN1 RGCC
RGMB RGS2 RGS3 RHOB RHOC RHOT2 RILPL1 RIN1 RIN2 RIPK2 RIPK4 RNASE12 RNASEH1 RNF103-CHMP3 RNF149 RNPS1 ROBO2 RPL10A RPL11 RPL12 RPL13A RPL14 RPL15 RPL18 RPL19
RPL22L1 RPL23 RPL26 RPL27 RPL27A RPL29 RPL3 RPL30 RPL31 RPL34 RPL35A RPL41 RPL5 RPL6 RPL7 RPL8 RPLP0 RPN2 RPS12 RPS14 RPS15A RPS18 RPS2 RPS24 RPS29
RPS3A RPS4X RPS4Y1 RPS6 RPS8 RRAD RRAS RRBP1 RRM1 RRM2 RSF1 RSL24D1 RTL8C RTN4 RUSF1 RXRA S100A13 S100A9 S1PR2 SACK1D SAMD11 SAMD4B SBF2 SCARA3 SCARB2
SCFD2 SCG5 SCO2 SCPEP1 SCUBE3 SDC2 SDC4 SDF4 SDK1 SDK2 SEC16A SEC23A SEC61A1 SELENOS SEMA7A SEPTIN1 SEPTIN2 SEPTIN5 SEPTIN8 SEPTIN9 SERBP1 SERF2 SERINC5 SERPINB7 SERPINF1
SERPING1 SERPINH1 SERTAD2 SESN2 SETBP1 SEZ6L2 SF3B3 SFTPA2 SGCD SGSM2 SGTB SH3BGRL SH3BP2 SH3GL1 SH3PXD2A SH3PXD2B SHANK3 SHARPIN SHB SHC1 SHCBP1 SHISAL1 SIAE SIVA1 SKI
SLC12A4 SLC12A7 SLC17A9 SLC25A21 SLC25A22 SLC25A37 SLC25A6 SLC2A10 SLC2A3 SLC2A4RG SLC38A1 SLC38A12 SLC44A2 SLC66A2 SLC6A17 SLC7A5 SLC7A8 SLC9A7 SLC9D1 SLIT3 SMAD6 SMAD7 SMAD9 SMAP2 SMARCA4
SMARCD3 SMC4 SMIM29 SMIM44 SMOX SMPD1 SMTN SNED1 SNTA1 SNTB1 SNX9 SOCS3 SOCS5 SOD3 SORCS2 SPAG16 SPATA20 SPATA2L SPATS2L SPCS3 SPDL1 SPEG SPHK1 SPOCK1 SPRED1
SPRED3 SPRY2 SPRY4 SPRYD3 SPTLC2 SRC SRMS SRP9 SRPX SSBP3 SSBP4 SSC5D SSPN SSR3 ST3GAL2 ST3GAL4 STARD3 STAT1 STAT2 STC1 STEAP3 STK17B STK25 STK40 STMN2
STMN3 STON1 STRN4 STX2 STX5 SUCLG2 SULF1 SUMF2 SVIL SYNC SYNDIG1 SYNE3 SYNGAP1 SYNJ2 SZRD1 TAGLN TAGLN2 TAX1BP3 TBC1D5 TBC1D9B TBCD TBCK TBX2 TBX3 TCAF1
TCF25 TCF7 TCF7L1 TCF7L2 TCIRG1 TCOF1 TCTN1 TEAD1 TESK1 TFDP1 TGFB1 TGFBR2 THBD THBS1 THBS2 THRA THY1 TIMP1 TIPARP TK2 TLE5 TLN1 TLN2 TMED10 TMEM132B
TMEM98 TMPO TNFAIP3 TNFRSF21 TNRC18 TNS1 TNS2 TOMM20 TOP2A TOP2B TOX2 TP53I11 TPCN1 TPM1 TPM3 TPST2 TRAF3 TRAP1 TRAPPC12 TRHDE TRIB1 TRIM8 TRIOBP TRMT9B TRPM4
TSC2 TSC22D1 TSC22D3 TSPAN11 TSPAN14 TSPAN17 TSPAN4 TTC3 TTLL12 TTYH3 TUBB2A TUBB3 TXNDC5 TYRO3 UACA UBA1 UBALD2 UBB UBE2C UBL3 UBTF UGGT2 ULK1 UNC5B UNC93B1
URI1 USP22 USP5 VAMP5 VAV2 VCAN VEGFB VEGFC VGLL4 VIM VKORC1L1 VPS28 VPS36 VPS37B VPS51 VSTM4 VTI1B WASL WEE1 WIPF1 WNT5B WTIP WWC3 WWTR1 XBP1
XYLT1 XYLT2 YAP1 YARS1 YBX1 YBX3 YIF1A ZBTB47 ZCCHC14 ZDHHC2 ZDHHC8 ZFAND5 ZFHX3 ZFP36L1 ZFTA ZFYVE28 ZHX3 ZMAT3 ZMIZ1 ZMYND11 ZNF217 ZNF395 ZNF469 ZNF516 ZNF536
ZNF608 ZNF618 ZNF704 ZNHIT1

Study: GSE184892
